Organism: Homo sapiens
Source: Harmonizome dataset LINCS L1000 CMAP Chemical Perturbation Consensus Signatures
Set type: small molecule perturbation
Association: gene-small molecule associations by differential expression of gene following small molecule perturbation
Measurement: gene expression by L1000 assay

Decreased expression (1):
SLC27A3

Gene set: BRD-K23578923
